# XRK3F2_SW 1271

Organism: Homo sapiens
Source: Harmonizome dataset Tahoe Therapeutics Tahoe 100M Perturbation Atlas
Set type: drug perturbation
Association: gene-drug perturbation associations by differential expression of gene following drug perturbation
Measurement: gene expression by RNA-seq

XRK3F2 perturbation in SW 1271 cell line (Tahoe Therapeutics)

Increased expression (100):
PLOD2, ZC3HAV1, SEMA3C, ZSWIM6, RIGI, PRKCA, SLC38A2, MAP3K2, HIVEP2, ZBTB20, INTS6, PHLDB2, MTHFD1L, SMYD3, LDHA, SVIL, IMMP2L, BICD1, DST, PMEPA1, NFE2L2, TPT1, RORA, CD44, ZFAND3,
CRIM1, JARID2, FNDC3B, SQSTM1, ATM, FBXL7, OSMR, MAP4K4, ABTB2, PRR16, HNRNPH1, RHOBTB3, B2M, AHNAK, KMT2E, NEDD4L, MBNL2, ZC3H12B, LPP, ERC1, SCAPER, SOD2, BBS9, EIF4G3, ITGAV,
CUX1, CYP1B1, SCD, ARHGEF28, SIK2, DYNC2H1, RSRC1, PCED1B, TCF7L2, TRIO, TBC1D5, IRAK2, RAD51B, SMAD3, IFITM3, CDKAL1, MED13L, SLC2A13, LRRFIP1, COL5A1, FARS2, MBD5, DPYD, PPP1R12A, WWOX,
GAPDH, IGF1R, N4BP2L2, AHR, TMEM135, AEBP2, RANBP17, GOLGB1, CDYL, PTPRK, TAPBP, UMAD1, ANKRD28, MMP24OS, RAB31, MYO1D, ANO6, HMGA2, LGALS12, TRMT11, BRAF, THBS1, CACNA2D1, STXBP5, LOC102724023

Decreased expression (100):
PTMA, YBX3, TOP2A, HILPDA, TAF1D, SNX14, DEK, ASPH, TM4SF1, RBM39, TPX2, VIM, POLR2A, TAS2R14, TMSB10, NUP58, DTNA, ANLN, DGKD, ANKRD37, EGR1, DIAPH3, MSN, CAPRIN2, PBX3,
DNER, NUCKS1, EIF2S2, MKI67, PJA2, GOLGA2, PPFIA1, GFPT1, MARK3, HMGB1, IQGAP1, ERRFI1, SMC4, AKAP12, ERO1A, PRRC2C, MACF1, SLC2A3, WDR45B, MT2A, SEC31A, UBE2K, PPFIBP1, EIF4A1, CALM1,
BHLHE40, NDRG1, MAPKAP1, AP3B1, SIPA1L3, IARS1, HJURP, COPB1, NF1, SEMA4B, HSPA9, KIF5B, HNRNPA2B1, CKAP2, TPM3, BAZ2A, LGALS1, BNIP3L, EIF2AK3, NIBAN2, G3BP1, SFXN1, PDE4D, PITPNC1, APOLD1,
SEPTIN2, MORF4L2, PRR11, LMO7, SEPTIN7, RPL35A, CIRSR, PFN1, S100A9, RBM25, HDLBP, SPAG9, SREK1, RPL37A, ITGB1, CDK5RAP2, MCL1, TRPC4AP, LMAN1, RPL37, RPS3, PDGFA, SEC24A, CCDC47, MATR3
